Organism: Mus musculus (genes given as human orthologs)
Source: ChEA3 benchmark signatures
Content: genes that go down after a single transcription factor is knocked out, knocked down or overexpressed (GEO study)

Genes (273):
DNAJC18, RAB12, PDIA6, SEC23B, CTSK, ZBTB43, SLC4A7, IL9R, EPS8L1, BEX3, PARP14, PRPSAP1, HSPH1, DHX40, TRAFD1, PPP1R9B, MAD2L1, AP1S3, RAB18, TMEM60, PDXDC1, PANK3, PDCD6, SNORD61, SLC30A4,
GID4, RCOR1, ZSCAN29, NUP133, MAD2L1BP, XBP1, MIR340, LRRK2, LGMN, SFMBT1, CST3, SNORA2C, ARL5B, CCNE2, ERMP1, NMT2, SNORD33, GSKIP, PTTG1, NDC80, IL5RA, GGPS1, CARF, TATDN1, MARVELD2,
RBM41, ST7L, DYNLL2, RSU1, RDH12, MAPDA, CHMP3, KYNU, GAPT, HAUS1, LRRC8C, PLBD1, TENT5A, KCTD4, MICU3, RHEBL1, PIGH, THAP6, SLC25A32, SNORD1B, AMN1, TBC1D25, PCGF1, HIGD1A, EHD4,
NUCKS1, CCNYL1, ITGB7, ACADL, CDYL, SLFN5, PFDN6, POLR2I, SEMA5A, ABHD6, MGAT2, SLC35C1, MCTS2, ALG6, MRPS33, HSPA1L, SNORD35B, MTRF1L, PHF20L1, SNORD73A, SNORD37, CEACAM1, PPP4C, SIKE1, PGGT1B,
RAB9A, TMEM229B, PHYH, KMO, DRC8, TMEM69, CCT5, PARP3, RAB11FIP2, SERPINI1, SNORD49B, ACSL5, BABAM1, ECHDC1, CCDC71L, TRAF1, TRPS1, NQO2, SNORA30, RAD9B, TERF1, TRAM1, AUH, TRIM13, SNORA5C,
GZMA, SNORD103C, CDKL5, RASGEF1B, OMA1, GPR171, EIF2AK2, CARMIL1, SLC1A5, SMIM7, SNORD34, RNF19A, RPLP1, FYB1, MRPL22, MDC1, ZCCHC9, B3GALT2, ELL2, GBP4, HACD2, GET3, MEPCE, EAPP, CHORDC1,
MRPL32, CENPQ, POLR2L, SLC2A1, ATG4C, ADAM19, TRIM5, PPP2R5E, MRPS12, GPR174, RARS2, SYNE2, HSPA4L, IGKJ1, CRISP3, CD48, MIR16-1, BCL6, STARD3NL, MED21, APOO, DDX3Y, MIMS1, RIPK2, CATSPER2,
SNORA20, CYB5D1, TTC9C, FBXO28, CFLAR, CERS4, LGALS1, NDUFB10, LILRB4, GLMN, AP1S2, BCL9, RNASEH2B, PIK3C2A, ZBTB11, IFNK, HIF1AN, TLR7, GPD2, PRIM1, TYW2, OGFRL1, RIF1, KGD4, CABLES2,
N4BP2L2, CCDC112, PHF5A, TMEM71, DNAJB1, ICOSLG, MOB1B, PEPD, NIFK, CCR6, XYLT1, GTF3C2, QSER1, UTY, SNX6, PHACTR4, GCH1, OFD1, STARD6, ARL6IP6, MGST2, KATNBL1, CD84, SUV39H2, TACSTD2,
MRPS18C, ATG14, CASP1, LMBRD2, SNORD38A, CASP4, SPIC, MRPL23, KBTBD3, LACC1, ISY1, PSMB3, LY6D, STING1, PYHIN1, DENND10, CDC27, TPD52, UBA6, ADAT1, DIPK1A, TGDS, HEPACAM2, FAM169BP, RFC3,
RRS1, EFCAB7, MED6, PDHB, ETV6, STK3, SMC2, UTP18, MBNL3, NABP1, SNORA44, CEP44, CLEC12A, ACOT9, VPREB3, GNPNAT1, MIR15B, TMEM68, CMTR2, TMEM128, GCNT1, CEP162, CTNS

Experiment: IRF8 KO MOUSE GSE24972 CREEDSID GENE 2998 DOWN
